CPC007 A549 24H-BRD-K05153001-10.0
Homo sapiens, Enrichr library LINCS L1000 Chem Pert

Set type: genes differentially expressed after treatment with a drug or compound
Resource: https://clue.io/

Up-regulated or higher (148):
ACAP1, ACTG1, ADAM10, ADCY2, ADCYAP1, ADH5, ADM, AHR, AKR1B1, AKR1C3, ALDH7A1, ALMS1, AMD1, ANKEF1, ANP32A, AP2S1, APEH, APOE, ARID5A, ASMT, ATP2B1, BAHCC1, BCR, BDH2, C11orf71,
CA14, CARMIL1, CBLL1, CCL25, CCR9, CD33, CD40, CDH3, CDHR1, CENPI, CENPS, CEP135, CEP43, CEP76, CEP83, CEP85, CFH, CHMP1B, CHRNA9, CLDN7, CNPY2, COL8A2, CRBN, CREB1, CROCC,
CSHL1, CST6, CTBP2, CYP2J2, CYP3A43, DAPK1, DCAF10, DDIT4, DDX6, DLEC1, DNAH9, DNMT3L, DPM2, DRD2, DYNC2LI1, EHMT2, EIF4ENIF1, ELOVL6, EMC7, EPN2, EPOR, ERAP1, ERG, ERLIN1, FAM13B,
FAM149B1, FAM153A, FBXL12, FBXO9, FERRY3, FFAR2, FGD1, FGF5, FOXRED2, FTSJ1, GNAT3, GOLGB1, GPATCH8, GPC1, GPD2, GREM2, GZMA, HDAC6, HEMK1, HNF4G, HNRNPAB, HNRNPR, HOMER2, HRC, HSD17B11,
IFNAR1, IFNGR1, INF2, INVS, IRS4, ITGA8, JUN, KIF2C, KIF5C, LMO4, MAIP1, MNAT1, NALF1, NCAPD2, NPC1, NR3C2, NUSAP1, PACSIN3, PAX4, PCDH7, PHKB, PLS3, POLE2, PPARG, PPP2R5D,
PRCP, PRDM10, PRDM16, PRKAG2, RAP1GAP, RERE, RHOA, RNF34, RRP8, SH3BP5, SHB, SLC5A6, SNCA, SYK, TCERG1, THAP11, TRIM13, UBE2C, UBQLN2, UFM1, ZNF287, ZNF783, ZWINT

Down-regulated or lower (197):
ATG4B, CNOT4, ANKRD12, AGGF1, GIT2, BCAM, KRT18, CCNK, TFDP1, CHST3, HNRNPH2, ANKRD2, BGN, KCND3, OXCT1, GPX7, EFHD1, FOXM1, IL16, POP4, GPATCH3, DEGS1, C14orf93, SHC1, RETREG2,
PPWD1, FLJ11292, CACNG1, ASB8, ALDH9A1, ARHGAP28, ASB1, CLEC7A, EFCAB11, CEP135, NRTN, CLSTN1, PRDM1, IPPK, FUT2, CDH18, PGM1, DAXX, CA12, FXYD3, LAGE3, BABAM2, DNAJC9, BTN3A1, GMNN,
DNAJC1, ITGA2, EPOR, CRISP3, GFI1B, NOTCH1, CD47, IGHA1, ANXA2P1, COPS8, GRIP2, APAF1, LOC100170939, ST6GALNAC2, QTRT2, ATP6V0E1, CDK2, COX5A, PROS1, EPAS1, AMH, APPBP2, CALCRL, EIF4G1, CLDN11,
ATP6V1D, GNL3L, SATB1, PTPRCAP, FOLH1, GPRASP3, ELMO1, ALAD, DAPK3, GCLC, HSPA1A, DDX27, ARL1, EMC8, ZDHHC6, ADCY9, CDK2AP1, DCTN5, CIAPIN1, ACTA1, ABHD5, IL17RC, IKBKE, CCL18, AJAP1,
GARNL3, CETP, TDRD3, DUSP3, ACADL, LAMA3, GUCY1A2, RPAP1, ARHGDIB, PTPRC, CIAO3, ENPP1, GRK3, ATRX, ABCE1, ADCY1, SMC4, ACTR5, ARHGAP32, ACOX1, PCDHA10, PAFAH1B3, METTL4, WASF3, NR2C2,
CCDC81, ANXA2P2, BTD, ZNF10, AHCYL2, EIF5A, DLX4, APMAP, GRM1, BCL6, RPL39L, EED, COPS7B, CRK, IPO7, QTMAN, DUSP7, ELAVL4, CALU, CCND3, NOC2L, GTF2E2, FLAD1, GTF2A1, AP3S2,
ADAM5, ADAM3A, CES3, DCAF11, ACTB, NALF2, FUBP1, ARHGAP33, HBB, PDS5A, RPN1, TEAD3, PTPRF, GPLD1, ADGRA2, DCAKD, CCNL2, CDC14B, ZC2HC1C, GOLGA2, GPD2, AMD1, NR2E1, TRAM2, APRT,
ARHGEF2, PEX11A, CD84, RAB31, PTK2, FCAR, CDC16, GNAS, HROB, FGFR1, CCL8, ATP5MJ, HLA-DRA, STAT5B, ARAP3, ADGRE3, SACK1E, KRT19P2, ADAMTS7, CD320, TMEM230, ADCK2
